Organism: Homo sapiens
Source: KnockTF
Method: differential expression after knockdown or knockout of a transcription factor or cofactor; direction is not given

Most changed genes, in the source's order (500):
NPR2, PNLDC1, EVPL, BTN1A1, HAO2, ZNF354C, MPP4, SLC2A5, SLC7A9, SLC22A1, MAS1, MRC1, SLC25A41, ITGAM, SCUBE2, SLC25A18, PCK1, SAA2, FAM167B, KRTDAP, ITGAL, SPDEF, CARD14, STMN4, HP,
HPX, PIGR, SLC39A12, C2orf66, NAALADL1, IFNA22P, TAGLN3, SPMIP6, PPEF2, MYCBPAP, TMEM40, WEE2, PSD2, CLCN1, CYP4F2, ALLC, SLC6A12, ASB10, IL11, SOX15, RFPL1S, JPH2, CHKB-CPT1B, IMPG2, ASB16,
DDX4, SNORA70, HORMAD2, SERPINF2, ZNF418, GSG1L, CD38, CYP3A4, CIMIP2A, BCRP3, CYP4F3, MYLK2, FOXE3, SLC6A4, ACTN3, GOLGA6C, ANPEP, SMC1B, DUSP23, UNC80, GRIK1-AS1, IGLL1, BEST2, GFRA3, TLX2,
FER1L6, VSX2, CHRNE, PKD2L1, DNAH10, HHATL, SKAP1, DNAH17, PEAR1, PAGE2B, TNXB, PNPLA1, SERPINC1, CACNA1S, AEBP1, TNFRSF10C, ST8SIA5, DPYS, DNAH12, VWA3A, KCNH8, SLC2A9, KLHL33, GOLGA6B, GOLGA6A,
P2RX1, RDH8, GABRE, NUP210L, TAT, FCAMR, NPC1L1, SLC17A9, MAGEB6, ISG20, HEATR4, LAT2, PLEK, ASB5, PSMB9, TBX4, GCM1, SERINC4, ZACN, C20orf202, PLCD4, MYO1G, TF, RBMXL2, KRT17,
CPO, MIR3136, PTTG3P, C15orf62, NOXO1, SNORA46, FUT3, LRRC43, OR2B6, OTP, SLC38A8, SLC22A13, ARHGAP9, UPB1, PROM1, HLA-J, WNT16, TMEM139, IL31, TOMM20L, WFDC2, SGK2, ARHGAP30, ALOX12B, CLEC18B,
ALB, SPATA9, XG, GDF15, MGAM, MMP21, LDHAL6B, IL22RA1, HLA-DRA, DDX25, HSP90AB4P, KLF1, SYCE2, IFNA5, ANO2, ERAS, KLHDC7A, TXK, MUC20, CHRNA10, LPAL2, NEB, MIR320B2, CIMIP6, ADRA2B,
YIPF7, NCF1C, DGKI, CYP2C8, POU2F3, HBA2, IGFALS, IL34, GZMM, ZNF763, APOL4, MIOX, PLP1, RASD2, SELPLG, CCDC116, IL17RE, RHEBL1, FBXO15, ITGA10, DMGDH, ANKRD45, TAL2, TCP10L, GLRA4,
UBA7, TPTE2P3, LRIT3, BEST4, KANK4, NLRC4, PTCRA, COL28A1, RNF133, PXDNL, GAD2, ANXA8, CTXN2, MIR635, ZNF491, CSTL1, WNT7B, PCDH11X, CASS4, OSR1, SHISA4, NLRP3, TCAP, GRB7, IP6K3,
B3GNT7, LGALS8, CX3CR1, ID2B, LNX1, ECM2, IDI2, ICAM2, ZNF844, PDZK1, ELSPBP1, NCAN, ECT2L, FGF21, SIGLEC14, GRK7, FNDC7, PAX5, DRC5, ATP2B2, CCR4, SNORA74A, PSMB8, MEP1A, SCML4,
ANGPT2, KCNS2, LRTM2, KLRD1, KLRC1, TMEM119, CLEC18A, KLHL10, STAT5A, ZNF439, ZNF69, ARL9, HYDIN, LTBP2, GNLY, COL5A3, AURKC, ESPN, HSPB3, FOXJ1, TAF7L, CYP27A1, ADAM32, CGREF1, SACK1A,
NXNL2, STRC, RINL, SGIP1, LEFTY2, CD74, CCDC63, SMPD3, USHBP1, ZNF544, RAB33A, GABRR2, MYH15, PIWIL2, IL16, KLHDC1, PLIN1, TEX14, ALPK3, SLC6A13, VWCE, PYROXD2, PSCA, RAD21L1, PRDM7,
ELOVL3, TUBA8, CORT, CLCNKA, PADI1, TCF23, MSTN, KCNAB1, ADAMTS12, TICAM2, IL13, AQP7, FOXB2, CYB5R2, FKBP2, CTSW, P2RY6, RHOJ, MIR1282, EPHX3, BAGE2, B3GALT5, HCLS1, SPRED3, TRIM72,
DNAH8, HR, PRRX2, PTGER3, CALCR, APOA1, CD226, KLKP1, CYGB, AOC3, SLC45A1, COL16A1, PROM2, SAG, GHRL, OTOP1, KRTAP5-8, GALNT8, SNORA2B, ONECUT3, EXOC3L2, DKKL1, UCKL1-AS1, SRPK3, MIR3661,
LHX3, APOBEC3D, FILIP1L, ZNF750, PKD1L3, ULBP1, CELF3, FOSL1, CRTAC1, MYO1A, CPNE9, FCER1G, FAM177B, POTEF, NPR3, TGFBI, NXPH1, GCK, TRPV6, FAM90A25P, STAR, XKR9, RALYL, C8G, SLC18A3,
NPFFR1, SYNPO2L, TBC1D10C, ACRBP, GLIPR1, HTR2A, OSGIN1, DPEP1, GPR179, TMEM92, EPN3, DNAI2, OTOP2, ZNF93, CD33, AIFM3, GALR3, ZFP2, ALDH8A1, LGR6, SLC43A3, VPREB3, CPNE5, ZNF547, SYNPO,
GDA, GFI1B, GRHL3, SORCS2, IGSF9, FBXO43, SCRT1, SLC2A14, DNAH2, AVIL, SCN2A, ABCA12, LRRC36, TMEM184A, CD160, MYOM3, GPR37L1, OTOF, LYG2, LRRIQ4, PEX5L, SLC44A4, CELP, KCNJ1, SNORA2A,
DUOXA1, MLKL, DNAAF19, FUT6, CRB3, ICAM1, SBK2, ECM1, RRH, TBX15, SPEF1, ABCC11, GIPC2, POU2F2, UCP3, CHGB, DNAJB13, CUBN, AXL, RDH12, NHLH2, CD200R1, C14orf39, LIF, RSPH9,
USP50, AVPR1A, CLCA2, CLIC5, CRB2, TAC3, MOBP, GPR19, MYH3, GPSM3, HMX3, ALPK2, GPX7, INSRR, GTF2A1L, S100P, SPP1, GRIA2, SV2C, LIX1, PCDHGA1, DRD1, GCM2, SERPINE1, AGAP5,
COL17A1, TCERG1L, CD248, FAIM2, ZAR1L, RNASE13, SLIRP-OT1, SLX1B, MIR1910, RASD1, SEZ6, SLFN14, MEP1B, RASGRP4, KLK13, TMC2, OVOL2, GDF5, KCNE2, MEI1, DGKK, OVGP1, POLD4, CCDC38, COL11A2

Perturbed factor: SMARCA1 (DataSet_03_467)
